# Increased/decreased resistance to virus in Calu-3, Virus: SARS-CoV-2 ( isolate BetaCoV/France/ IDF0372/2020) 0.005 MOI

Organism: Homo sapiens
Source: BioGRID ORCS
Library: Human CRISPR Activation Pooled Library (Calabrese) (CRISPRa, activation, dCAS-VP64_Blast (Zhu, 2021))
Format: Pool, positive and negative selection
Genes scored: 20000
Analysis: Log2 Fold Change (L2FC)
Hit criterion: Score.1 (Z-score) > 1.96 OR Score.1 (Z-score) < -1.96
Study: Rebendenne A (2022), PMID 35879413

A genome-wide CRISPRa activation screen resulting in overexpression of genes was carried out in Calu-3 cells exposed to the SARS-CoV-2 isolate BetaCoV/France/IDF0372/2020 . In contrast to CRISPRn knockout screens, CRISPRa activation screens identify genes that when overexpressed  result in enriched antiviral gene hits (positive scores) and depleted proviral gene hits (negative scores).

Hits (119):
- ACE2 (angiotensin converting enzyme 2): Z-score -5.88
- SLC6A14 (solute carrier family 6 member 14): Z-score -4.72
- FOXL2NB (FOXL2 neighbor): Z-score -3.79
- FOXL2 (forkhead box L2): Z-score -3.33
- TP73 (tumor protein p73): Z-score -3.17
- HNF1B (HNF1 homeobox B): Z-score -3.17
- NFE2 (nuclear factor, erythroid 2): Z-score -3.16
- SLC6A19 (solute carrier family 6 member 19): Z-score -2.99
- CDAN1 (codanin 1): Z-score -2.95
- YLPM1 (YLP motif containing 1): Z-score -2.9
- ONE_INTERGENIC_655: Z-score -2.88
- NDUFAF5 (NADH:ubiquinone oxidoreductase complex assembly factor 5): Z-score -2.87
- RIPK3 (receptor interacting serine/threonine kinase 3): Z-score -2.81
- VEZT (vezatin, adherens junctions transmembrane protein): Z-score -2.7
- RADX (RPA1 related single stranded DNA binding protein, X-linked): Z-score -2.68
- TNFRSF10B (TNF receptor superfamily member 10b): Z-score -2.65
- ESF1 (ESF1 nucleolar pre-rRNA processing protein): Z-score -2.6
- DAB2 (DAB adaptor protein 2): Z-score -2.53
- ATP7B (ATPase copper transporting beta): Z-score -2.49
- SLC5A1 (solute carrier family 5 member 1): Z-score -2.47
- PCDHGA5 (protocadherin gamma subfamily A, 5): Z-score -2.44
- SLC34A2 (solute carrier family 34 member 2): Z-score -2.42
- GAGE2A (G antigen 2A): Z-score -2.38
- GAGE12E (G antigen 12E): Z-score -2.38
- GAGE12C (G antigen 12C): Z-score -2.38
- GAGE12D (G antigen 12D): Z-score -2.38
- GAGE12J (G antigen 12J): Z-score -2.38
- GAGE12H (G antigen 12H): Z-score -2.38
- GAGE12G (G antigen 12G): Z-score -2.38
- ONE_INTERGENIC_407: Z-score -2.31
- IRF1 (interferon regulatory factor 1): Z-score -2.3
- APOL1 (apolipoprotein L1): Z-score -2.24
- ONE_INTERGENIC_578: Z-score -2.22
- IL1R1 (interleukin 1 receptor type 1): Z-score -2.2
- RALY (RALY heterogeneous nuclear ribonucleoprotein): Z-score -2.17
- ONE_INTERGENIC_595: Z-score -2.16
- DLX1 (distal-less homeobox 1): Z-score -2.15
- PLK4 (polo like kinase 4): Z-score -2.15
- ATF2 (activating transcription factor 2): Z-score -2.15
- KIF18B (kinesin family member 18B): Z-score -2.14
- SLC46A3 (solute carrier family 46 member 3): Z-score -2.13
- ONE_INTERGENIC_580: Z-score -2.12
- MUC5AC (mucin 5AC, oligomeric mucus/gel-forming): Z-score -2.11
- NFIA (nuclear factor I A): Z-score -2.1
- LRIG2-DT (LRIG2 divergent transcript): Z-score -2.1
- ONE_INTERGENIC_605: Z-score -2.07
- ONE_INTERGENIC_589: Z-score -2.05
- SLC23A2 (solute carrier family 23 member 2): Z-score -2.03
- NR4A2 (nuclear receptor subfamily 4 group A member 2): Z-score -2.03
- URGCP (upregulator of cell proliferation): Z-score -2.02
- URGCP-MRPS24 (URGCP-MRPS24 readthrough): Z-score -2.02
- SCN9A (sodium voltage-gated channel alpha subunit 9): Z-score -2.02
- MTREX (Mtr4 exosome RNA helicase): Z-score -2.01
- DHX29 (DExH-box helicase 29): Z-score -2.01
- KDF1 (keratinocyte differentiation factor 1): Z-score -2.01
- IFNLR1 (interferon lambda receptor 1): Z-score -1.99
- LPAR5 (lysophosphatidic acid receptor 5): Z-score -1.98
- SLC66A2 (solute carrier family 66 member 2): Z-score 1.98
- ONE_INTERGENIC_559: Z-score 1.98
- RNU6-857P (RNA, U6 small nuclear 857, pseudogene): Z-score 1.98
- RPS29P10 (ribosomal protein S29 pseudogene 10): Z-score 1.98
- LOC105374834 (uncharacterized LOC105374834): Z-score 1.98
- LOC105373779 (uncharacterized LOC105373779): Z-score 1.98
- LOC105369658 (uncharacterized LOC105369658): Z-score 1.98
- C19orf73 (chromosome 19 open reading frame 73): Z-score 2
- SF3B4 (splicing factor 3b subunit 4): Z-score 2
- LOC112268061 (uncharacterized LOC112268061): Z-score 2.01
- LOC112268014: Z-score 2.01
- FOSL2 (FOS like 2, AP-1 transcription factor subunit): Z-score 2.01
- C1QTNF5 (C1q and TNF related 5): Z-score 2.01
- DLG5 (discs large MAGUK scaffold protein 5): Z-score 2.02
- FBXO6 (F-box protein 6): Z-score 2.03
- BAZ1A (bromodomain adjacent to zinc finger domain 1A): Z-score 2.04
- GRK3 (G protein-coupled receptor kinase 3): Z-score 2.05
- RBMS1 (RNA binding motif single stranded interacting protein 1): Z-score 2.07
- TOB1 (transducer of ERBB2, 1): Z-score 2.07
- TOB1-AS1 (TOB1 antisense RNA 1): Z-score 2.07
- MUC13 (mucin 13, cell surface associated): Z-score 2.08
- ZNF703 (zinc finger protein 703): Z-score 2.08
- FBXL19 (F-box and leucine rich repeat protein 19): Z-score 2.09
- FBXL19-AS1 (FBXL19 antisense RNA 1): Z-score 2.09
- ATP6V0A2 (ATPase H+ transporting V0 subunit a2): Z-score 2.1
- CD44 (CD44 molecule (IN blood group)): Z-score 2.11
- WNT10B (Wnt family member 10B): Z-score 2.13
- NUSAP1 (nucleolar and spindle associated protein 1): Z-score 2.14
- OIP5 (Opa interacting protein 5): Z-score 2.14
- MCPH1-AS1 (MCPH1 antisense RNA 1): Z-score 2.14
- H2AC12 (H2A clustered histone 12): Z-score 2.16
- H2BC12 (H2B clustered histone 12): Z-score 2.16
- NXF5 (nuclear RNA export factor 5): Z-score 2.16
- ZNF572 (zinc finger protein 572): Z-score 2.18
- MAFK (MAF bZIP transcription factor K): Z-score 2.19
- MYRF (myelin regulatory factor): Z-score 2.2
- MUC1 (mucin 1, cell surface associated): Z-score 2.21
- BHLHA15 (basic helix-loop-helix family member a15): Z-score 2.22
- OR1N1 (olfactory receptor family 1 subfamily N member 1): Z-score 2.25
- ONE_INTERGENIC_611: Z-score 2.25
- TEAD3 (TEA domain transcription factor 3): Z-score 2.3
- OR56A4 (olfactory receptor family 56 subfamily A member 4): Z-score 2.3
- LY6E-DT (LY6E divergent transcript): Z-score 2.32
- ATAD3B (ATPase family AAA domain containing 3B): Z-score 2.34
- BBOF1 (basal body orientation factor 1): Z-score 2.34
- LRFN5 (leucine rich repeat and fibronectin type III domain containing 5): Z-score 2.36
- LRFN5-DT (LRFN5 divergent transcript): Z-score 2.36
- FXYD5 (FXYD domain containing ion transport regulator 5): Z-score 2.38
- ANKRD17-DT (ANKRD17 divergent transcript): Z-score 2.4
- CUX1 (cut like homeobox 1): Z-score 2.46
- ONE_INTERGENIC_604: Z-score 2.58
- LYN (LYN proto-oncogene, Src family tyrosine kinase): Z-score 2.58
- LY6E (lymphocyte antigen 6 family member E): Z-score 2.59
- IL6R (interleukin 6 receptor): Z-score 2.62
- ONE_INTERGENIC_656: Z-score 2.68
- JADE3 (jade family PHD finger 3): Z-score 2.75
- LOC107985220 (uncharacterized LOC107985220): Z-score 2.77
- EIF2B1 (eukaryotic translation initiation factor 2B subunit alpha): Z-score 2.82
- MUC4 (mucin 4, cell surface associated): Z-score 2.84
- HYMAI (hydatidiform mole associated and imprinted): Z-score 2.92
- PLAGL1 (PLAG1 like zinc finger 1): Z-score 2.92
- MUC21 (mucin 21, cell surface associated): Z-score 2.97

Cells: Calu-3 (Lung Adenocarcinoma Cell Line)
Setup: Virus Exposure, 11 Days, Virus: SARS-CoV-2 ( isolate BetaCoV/France/ IDF0372/2020) 0.005 MOI
Phenotype: response to virus
